Gene set: LJP005 MCF10A 24H-mitoxantrone-0.37
Species: Homo sapiens
Database: Enrichr library LINCS L1000 Chem Pert
Set type: genes differentially expressed after treatment with a drug or compound
Resource: https://clue.io/

Up-regulated or higher (106):
ABCC3, ABCG1, ACTA2, ADIRF, ALOX5AP, AMIGO2, AREG, ARMCX2, ATF3, BTG1, BTG2, C1RL, CCND1, CDKN1A, CFB, COL4A5, CYFIP2, DDB2, DKK3, DSP, EFNA1, EPS8L2, FAXDC2, FDXR, FEZ1,
GAA, GDF15, GM2A, GPR137B, GRN, GSTZ1, GUSBP3, H1-2, H2AC6, H2BC12, H2BC5, HLA-B, HLA-C, HLA-DQA1, HLA-E, IDS, IFI27, IFITM1, IL1B, IRF9, ISG15, ITGA3, KIF2C, LAMA3, LAMB3,
LAPTM5, LDOC1, LTBP1, MAF, MAGED2, MAN2B1, MAN2B2, MARCHF2, MET, MUC1, MVP, MXRA5, NUPR1, OPTN, ORAI3, OSBPL10, PBXIP1, PRAF2, PSAP, RABAC1, RASSF2, RBKS, RGS1, RGS2, RPS27L,
S100A4, SAT1, SCNN1A, SEL1L3, SEMA3C, SESN1, SLC1A1, SMARCA1, SPATA20, SPINT2, SRGN, ST6GALNAC2, STAT1, STXBP2, SULF1, SYBU, SYT17, TFPI2, TNFRSF10B, TNFSF10, TP53I3, TP53TG1, TPP1, TRIM22, TTC39A,
VAMP8, WDR45, XIST, YPEL5, ZMAT3, ZNF91

Down-regulated or lower (192):
PDLIM3, KPNA2, FANCI, TIPIN, DEK, TAF9B, RANBP1, POLE2, GAL, CDC25C, ELOVL2, TPX2, LBR, VRK1, CDKN2C, CDC45, MIS18A, PTMA, NCAPH, NUSAP1, LMNB2, CENPN, MCM5, CKS1B, RAD51,
AURKB, NEK2, CENPA, FKBP5, SEPHS1, PBK, RFC3, ASPM, FEN1, MAD2L1, TACC3, CENPU, DHFR, OIP5, SYNCRIP, ATAD2, EXO1, PARPBP, FBXO5, ESPL1, ZWINT, GINS1, CEP55, RFC5, SMC2,
MYBL2, PSRC1, EIF4EBP1, PRC1, PSAT1, TMSB15A, CD24, H2AZ1, CXCL14, DCK, RACGAP1, NTS, CCNF, NCAPG, HMGB1, CYP1B1, PTTG1, KIF23, CHI3L1, MSH6, HMGB2, SDC2, CDCA3, MKI67, PTGES3,
GTSE1, MCM7, PLK4, MCM4, DLGAP5, MCM3, APOBEC3B, GINS2, RRM2, CDCA4, TRIP13, CDK4, DBF4, KIF14, CCNB2, OLFM1, UBR7, MCM2, RAD21, TROAP, ADISSP, NDC80, BIRC5, EZH2, KIFC1,
SIVA1, MAFB, KIF18A, RNF138, RAD51AP1, RFC2, RHOV, RRM1, CSE1L, MCM10, SPDL1, KIF11, PHGDH, SRSF3, IGF2BP3, ANP32E, SFRP1, LSM6, CCNA2, CDK1, H2AX, ECT2, PRIM1, LMO4, BUB1,
UBE2C, SPAG5, CKS2, FOXM1, MCAM, SPRY2, ENPP2, SRM, TMX1, CDC25A, TTK, SKP2, DSCC1, PIMREG, CENPF, KIF4A, ANP32A, KIF18B, SAP30, MELK, CDC6, ACSL1, NFIB, RFC4, PAXIP1,
NEIL3, SMC4, UBE2S, NSD2, CDCA8, BARD1, CENPE, PLK1, DEPDC1, HJURP, NCBP1, KIF20A, SKA1, SHCBP1, TMEM97, HMMR, SMAD1, CDKN3, LMNB1, USP1, DTL, TDP1, MCM6, PRKCB, H4C3,
LTF, YKT6, ANP32B, NEMP1, AURKA, RPA3, KIF15, NCAPG2, TOP2A, SPC25, EXOSC8, TMPO, ASF1B, BORA, CDC20, TNNT1, PARP2
